Gene list: OPN3 knockdown 96h HEPG2
Species: Homo sapiens
Database: Enrichr library L1000 Kinase and GPCR Perturbations
Set type: genes differentially expressed after knockdown, knockout, mutation or overexpression of the named gene
Resource: https://clue.io/

Up-regulated or higher (300):
ZNF770, RPS2P45, TBX10, KALRN, ZMAT4, SCN9A, TCTN2, ADAM5, HOXA6, LILRB4, SCARB1, MN1, POLD2, AGPAT4, SLC1A3, TCF12, GAN, CCDC177, SYCP1, TNNI3, MTSS1, SIRT5, RFPL1, TNFRSF9, TRAF3IP2,
MYL4, AGO1, ZNF80, TBXA2R, PHAF1, PRICKLE3, CNOT4, ARL15, MAU2, ROS1, NPM1, GABBR2, TRIM5, KRTAP9-9, USP49, FHL5, RNF8, MACF1, ZNF208, KLHDC2, APEX2, FARP2, ZNF334, SRD5A3, ZNF355P,
PRUNE1, SUSD5, MAGIX, TEX12, ATP1A3, FLJ21369, NPY6RP, SULF1, APC2, CALCB, PAH, FOXI1, KRAS, FAM204A, EFCAB11, CSE1L, CCDC144A, NRF1, HPS6, MYO5A, IFT54, RPP38, DIAPH3, SLC10A1, ZGPAT,
AHSG, OR7E87P, CRYGD, KRT4, BET1, PMCHL1, NCAM2, ADAMTS3, PTPN22, TNFSF18, GALR1, KCND3, ANKRD26, AGBL3, BBS9, PUF60, RBM26, PRKAA1, PLA2G2F, ANGEL2, HSD3B2, ABHD6, HRK, CPEB3, RSPH6A,
DESI1, IKZF1, PSMD5, FCAR, KIAA0319, LOC100131298, PLAAT2, NECTIN2, ALDH1A2, AFDN, RSF1, GGCX, GALR2, RHO, TMEM135, OR7C1, IFNA8, PKD1L1-AS1, PPP4R4, PPEF2, TMEM184C, KDM8, TEX14, GPR85, ZSWIM1,
EPHB2, TAF6, INSL6, ADRA1A, CIB2, TRMT9B, CNNM2, PI4K2A, GRM5, SLC4A10, ABCA5, FLT4, MAP3K20, LRRN2, CACNA2D3, OR52A1, RPH3A, MCF2L2, CDY1, CLEC4A, NOX3, CCDC93, NR4A2, NXPH4, WNT11,
ABCC8, DNAH7, ACSBG1, DUSP21, EXOG, HTR1B, WDR7, CYSLTR1, DDX27, FCF1, FZD3, FAM135A, ELOVL5, ADGB, SBNO1, UTS2, CLEC7A, CSRP2, NCKIPSD, BRS3, ESS2, C8A, MGC4859, ONECUT1, TRPC5,
PEX5, HSD17B6, CD14, STXBP1, CHRND, EFNA5, RPL23AP53, JRK, XYLB, NUP155, COPB2, COL6A3, SLC6A11, CDK20, TTC4, LMAN1L, GRIN2A, BFAR, UNC5C, LOC257152, KRTAP4-7, LOC100093698, THAP3, GFRA3, SRGAP3,
DHCR7, LOC100507164, SLC35G2, CCN6, CFAP43, DRICH1, ASB8, PRMT8, FDXR, FASN, MRPS18C, C8G, TMEM53, GLRA3, WDR41, ZNF839, ADRA1B, OSR2, CLCA3P, MSMB, AFAP1, MASP2, APOC2, HNRNPA3P1, CTNNA2,
SULT2A1, KCNV1, PRB4, PHC3, RAB28, TBX6, MAGEB3, KLF8, IL6R, MGC13053, LCN1, SHBG, YTHDC1, FTL, SLC6A7, KCNK15, IL7, DLGAP1, ZNF674, HCN2, TXLNG, EPHA3, IL5RA, RAD52, RBMS2,
YEATS2, ACOT11, CD209, PTPRF, PDE12, BBS7, INHBE, DDX42, CROCC, SERPIND1, HLA-DMA, ADTRP, GFRA2, SEPTIN7, VENTXP1, BANP, DENND4C, MGC2752, TVP23B, PKD2L2, LOC100130331, SHOX, FCGR1A, ATF7IP, ZFTA,
ADAMTS20, TH, CEP112, TASL, THRAP3, CYP2D6, DLGAP2, PIERCE1, NR2C1, COL9A1, ASMTL-AS1, TBCC, AK1, E2F8, WDR25, RERGL, ZSCAN5A, CAMK1G, TBL1Y, CMKLR1, ZDHHC11, HGS, MYB, LPAR4, HESX1

Down-regulated or lower (300):
MRM1, CCL22, PHF2, PPP1R14B, PPARG, NBR1, RGL2, NCSTN, UBA7, EEF1A1, F3, KANK1, MYOD1, ITSN2, C14ORF56, PEA15, FAM89B, ACD, NAGLU, RTF2, HOXC5, CEACAM8, PRSS50, ATP13A2, CTSD,
CYREN, LRP8, PRDM8, RPS15A, ERCC4, WDR55, LINC00312, SMAD9, CHST12, SAP30L, TOR1A, DELE1, NALF2, FRS3, KCNG1, RFPL3, APBB1, BCL2, GDE1, ST3GAL2, NLGN4X, TNNI3K, TAOK2, NDUFS4, TOLLIP,
FOXC2, EXOSC2, ADNP2, PLLP, BLTP2, SH3GLB1, FUT8, TJP2, VIPR1, CRBN, ZWILCH, GKN1, TBX3, ASPA, PVR, GLE1, MYNN, TPCN1, RAB6A, TLE5, WNT8B, PA2G4, RPS10, PACS2, SLC35E2A,
ATP2B3, BTK, TRIM58, MYO5C, ESPN, MOCS2, TRAV8-3, SH3GLB2, FN1, TMEM50A, UNC119, ZNF343, RNF111, FAM66D, GOSR1, NAP1L1, RPL7A, RPL9, ENTR1, HSPG2, PMS2P4, RPLP0, HIGD2A, JPT2, HTR6,
RPS24, PCNP, CAPN7, DCPS, ZFHX2, AHDC1, WAC, HMGA1, MAZ, EPCAM, GPD2, EN2, SLC37A4, MTDH, RGR, RALGAPB, HNF1B, POLR1G, CYTH3, CLTB, OR1A1, LANCL1, PARP16, COQ2, HRC,
KRT19P2, LRRC75B, ENTPD2, PLD2, TSFM, WDR62, FBXO42, PKDREJ, TIAL1, TGFBRAP1, CBL, CHRM5, DSP, KLF17P1, MAPK1IP1L, VDR, SLC22A8, TRIM3, SLC5A2, FMO1, GABARAP, EFCC1, ASIC4, PSEN2, COX11,
CD58, DLG4, TTLL3, SEMA3B, RABIF, THAP12, TM7SF3, SLC19A2, PYHIN1, PCDHGB5, ADORA2B, CTTN, S100A13, CHRD, RANBP10, DPM2, RERE, SSNA1, USP1, DLX6, PTPRR, CNTNAP2, RPL41, GATA2, IGHG1,
PSPN, LOC100507630, ATP1B1, AP2A2, SPDL1, PHLDA1, WHRN, DOHH, DOK3, MINDY2, SIX5, GABRA6, SDHB, MCRS1, PIN4, FAM106A, FCMR, USP6NL, HIF1A, DAG1, GPX5, ATP6V0B, SOS2, RPS21, PLP2,
PTPRCAP, TUBA1C, HMCES, CCNF, RPS13, RPS15, KCNH4, APEH, GRIN2C, ATP1B3, RPS23, ZSWIM8, CLIC5, NDUFA2, PIK3IP1, BAG3, BPHL, AAGAB, C6orf47, ZC3H14, SPRING1, OR7C2, TRAK2, THTPA, ZNF276,
KRT8, KAT6A, HMGXB3, ENG, SRSF8, PCDHGA1, MAGEB4, WDCP, PARP2, CNR2, SLC6A6, CCND3, BMP6, CETN1, PDCD1LG2, ITGB5, IFNA21, FAF2, CARD10, SEPTIN4, DKK3, RASA3, HFE, IKZF4, SET,
ZWINT, GCNT2, CDK16, OR7A17, TMEM230, IQSEC1, DDX31, NCAPG2, RPS18, RECQL5, HSPA8, TSC22D2, MAN1A2, PHLDB1, ZBTB5, L2HGDH, PPAT, RPL32, TRIM27, CHST15, CD27, TCEAL1, WEE1, BET1L, CHRNE,
OSBPL10, PAX8, GSTCD, OSER1, ERVMER34-1, COX7A1, CRELD1, RPL23A, HIC1, USP6, MVP, CDC25A, EIF3J, OXA1L, MAPK11, NPY2R, CUX1, EIF4EBP2, NUMB, GHR, ATG4B, ZDHHC8BP, FAM171A1, STK16, ZMPSTE24
